Set: CSRNP1
Species: Homo sapiens
Database: Harmonizome dataset CM4AI KOLF21J CRISPRi Gene Perturbation Atlas
Description: cysteine-serine-rich nuclear protein 1. This gene encodes a protein that localizes to the nucleus and expression of this gene is induced in response to elevated levels of axin. The Wnt signalling pathway, which is negatively regulated by axin, is important in axis formation in early development and impaired regulation of this signalling pathway is often involved in tumors. A decreased level of expression of this gene in tumors compared to the level of expression in their corresponding normal tissues suggests that this gene product has a tumor suppressor function. [provided by RefSeq, Jul 2008] (NCBI Entrez Gene Database, 64651)
Set type: gene perturbation
Association: gene-gene perturbation associations by differential expression of gene A following perturbation of gene B
Measurement: gene expression by RNA-seq

Increased expression (227):
RIBC1 GPR33 MESP1 CAPSL C1orf105 TSPAN8 CHRM4 GUCY2F PTPN7 SERPINA5 IL17C B3GNT4 FBP1 LVRN LKAAEAR1 VPREB3 SLC17A6 PKNOX2 PRR22 HK3 SERTAD3 C11orf91 KCNJ9 TNNI2 PKP1
RIMBP3 IL5RA TMEM176B SPINK6 MS4A4E SPAM1 KLRK1 SERPINA10 DUXB ROBO4 KCNJ1 PAX7 CSMD3 CYP4A22 THEMIS GYS2 TP53TG5 B3GNT6 CRYGN LGI3 TRIM42 SMIM5 TRPV6 OTUD6A MUSK
CD68 SLC30A4 SCNN1G MSC GFAP TP53INP2 ADAMTS9 CTXND1 TMEM40 SAG TSPAN1 SPATA22 UGT2B4 MLANA TAS1R1 C7 RGS22 CCER2 CD300LF SPAAR GARIN6 NFILZ CHCT1 CPHXL2 NECTIN4
SPATS1 BEND2 CAPN9 GSC CCR9 SLC35D3 SYCP2 TCP11L2 SIX3 TMPRSS11A SELPLG PDE6A NYAP2 NOTO EXOC1L PCDHB14 CCR1 RASAL3 MYOC SCRT1 GOLGA7B IL31RA CLIP4 CLDN9 ARL5C
SLC6A2 FGF9 SIDT1 RANBP3L DRD3 KCNN4 C6orf15 SLC22A24 ZCCHC18 MLIP C20orf144 TREH C11orf16 GAGE10 CLIC2 ILDR2 GPR12 SCML4 LRRIQ3 CAMK2A CALHM3 RELN TRAPPC1 CFAP126 TSPAN19
KCNA2 PCDHAC2 ETV3L C1orf185 MB RIIAD1 CLEC1A HAND2 CHRNA6 RRM2 AMN TPPP3 OTOP2 NT5C1B INSM1 CA5A EREG EBF2 ST8SIA4 STMND1 CHRM1 MAGEB17 GALNT5 ADGRF5 ERMN
POPDC2 CLPSL1 DSPP SGK2 SLC7A4 ANGPTL3 TGM7 TGM1 PSD2 SHISA4 KIT MITF OTX2 SFMBT2 ARMCX2 ZNF304 NOS1AP HAUS6 JAZF1 EGFL7 APBA2 PARP15 IL4I1 ZNF830 KLHL20
EFCAB11 RPS6KC1 GIPC1 S100A11 SPMIP8 CNRIP1 GATM DUSP14 RTN3 GPR20 ETNPPL TRIL PCYOX1L DIP2B OAS3 CREG2 PARVG MATK TTN LYSMD2 PLAAT3 FABP3 ZNF32 WBP2NL CARMIL3
DCAF12L2 NDNF TATDN1 C19orf38 RAC2 USP35 LOC124902694 GTF2H2C GCAT LRP8 PELI2 ARL4C PAFAH2 AP2M1 RAB3GAP2 SLC2A12 FANCG BCL11A DNAJC6 DPP6 AGPAT2 CHCHD10 ERG FAM76A ADCY7
ZMYM2 SPIRE1

Decreased expression (105):
ZBTB7B FAAP24 TRDN ZNF287 KCNJ12 ALX1 SLC5A11 CCDC121 SHC4 TUBA4B POU2F3 PDE1C DKK2 WSCD2 BTBD18 DNAI2 TIE1 FAM181B DIO1 CXCL1 P2RX7 CCDC152 ZNF275 LSMEM1 BGN
TEKT2 CBX8 CDH12 SPACDR TMIGD3 AQP4 ITGA11 LRRC4 SNX31 PDZK1 AP4B1 FANK1 STYK1 ASB2 UNC119 ACCS AP5Z1 DDIT4 ZNF646 GYPC NLN TOP3B SDAD1 CRY1 ZNF154
LIN9 EFL1 GALNT1 ATG2A DNAH6 CDH9 VPS18 ATP2A1 IPCEF1 ADAMTS4 MAGED1 MCM8 ZNF48 H2BC18 BCL2L10 CCDC196 MAPRE3 ZNF91 DNA2 GAREM2 MARCHF5 ANO1 TRAF7 C1QL1 OR6A2
UROS SEPTIN1 GET4 ATP8B3 ZEB1 CYBA NDUFAF6 ZNF507 RASSF2 TBPL1 RELL1 CDC20 SH2B2 ZNF141 DLC1 PIP4K2B GATC ZNF576 ANKRD49 REDIC1 MDH1B GPR137B PIF1 TRIM6 PURG
CNOT6L SYCP2L TPD52 CAMSAP2 TMEM115
